Organism: Homo sapiens
Source: Enrichr library HDSigDB Human 2021
Set type: gene signatures collected for Huntington's disease research
Resource: https://www.hdinhd.org/

Genes (152):
MRPS5, CAMKK2, ZFHX2, VPS9D1, LMO7, RAF1, KAT6B, FLRT3, GSDME, VPS13A, RSBN1L, ZBTB20, UBE3C, CNTN5, SPATA6L, PSMD7, LSAMP, LUC7L2, HTT, KCNQ1OT1, CACNA1E, CPNE5, RNPC3, UBAP2L, SRCIN1,
TRA2B, PHF20L1, NDRG3, PKD1, ABLIM2, SNRNP48, DNMT3A, SRGAP2, ITCH, MIR100HG, RBM4B, CCNT2, GPI, SUPT20H, RAB11FIP2, LRRTM3, TANGO2, CD2AP, PNISR, SRPK1, TACC1, EML5, TLE4, MEIS2, CEP290,
NOS1AP, TSPOAP1, MYO1B, CSPP1, SEC61A2, SCLT1, CBX6, ATXN2L, CIT, SGCZ, DICER1, PKN2, PBX1, PLEKHA5, CDC40, TIA1, GRIPAP1, NAXD, VPS13C, NTM, HLCS, CHKA, GPATCH8, RIOK1, SAFB2,
NRXN3, RBM4, MEG8, UBE3A, CEP164, LRRC7, AUTS2, PHIP, DNAJB14, ADGRB1, PHACTR1, ZCCHC7, TRA2A, DDX55, AHI1, C2CD5, RBM28, REV1, MARK3, SPATA7, MTF2, ZRANB2, TRIM35, UBN2, BPTF,
NUDCD3, SON, CNTNAP5, PABPN1, GRIN2B, ATE1, RNF121, KCNK2, SGIP1, ADGRL3, BCL11A, OR6X1, DYNC1I2, NME1, GIT2, CNTN4, CACNA2D2, PDE10A, PSMA1, STX16, SNX10, UPF2, HDGFL3, OR2H1, DDHD2,
PTEN, UBR2, FAM193A, SNRNP70, MAFG, DCTN4, TNRC6C, RBMS1, XKR6, ZMYND8, TAF1D, BRD9, MEG3, WASHC4, MPPED2, EWSR1, SLC25A27, FBXL5, DCLK1, CHD3, OR2H2, PBX3, NEBL, RBM26, CACNA1A,
RAPH1, EMSY

Gene list: Genes Up-Regulated In R6/2 Mice Treated With AAV9-Eif2a-Nme1-EF2a-GFP Vs Control GSE141856
Study: GSE141856
